SUZ12 HEK293T knockdown GSE50177
Homo sapiens, Enrichr library RNA-Seq Disease Gene and Drug Signatures from GEO

Study: GSE50177
Set type: genes differentially expressed between conditions of a GEO RNA-seq study
Resource: http://www.ncbi.nlm.nih.gov/geo/

Up-regulated or higher (497):
URM1, CBX2, TUBA1B, POLR2E, ARL6IP4, PPP1CA, NDUFC2, CALR, SLC27A4, CCDC85C, SSR4, MT-ND4L, EZR, CCNI, PIGT, CCDC86, ACTN4, EBP, FAM234A, TMEM147, CLPTM1, MT-ND1, H2AX, MLF2, FLNA,
AP2A1, PPP4C, RPL29, AP2S1, RPS23, TUBG1, HNRNPUL1, PLBD2, TXLNA, PGAM1, NME1-NME2, GATAD2A, MBOAT7, RPS10, MRFAP1, AP3D1, IGFBP2, SND1, MRPS26, RPL28, MYBL2, SAFB, UBA1, CLPP, MT-ATP6,
PFKP, FASN, MRPL12, PTOV1, JUN, POLDIP2, GPX4, GNB2, PKM, WDTC1, WLS, PSMF1, SERPINH1, MT-CO2, POLR2L, UQCRC1, CS, GABARAP, ITPA, DAP, SOX4, DUS1L, EIF3C, RPL10, G6PD,
NUDC, AUTS2, CARM1, TUBB2B, STEAP3, BSG, PEBP1, HNRNPA0, TBC1D10B, PPIB, LY6E, EDF1, PSKH1, STUB1, ACOT7, PSAP, PPME1, PLCD3, MT-CO1, TKT, PSMB5, SCAMP4, COX6B1, UBL4A, PLEC,
MED16, TBC1D9B, MTATP6P1, EMD, FBL, TTYH3, TOMM22, TUBB4B, RHOC, COX8A, PDLIM1, MRPS2, ADAMTS1, SSU72, MAP2K2, CFL1, WBP2, MAP4, RPL8, SURF4, SLC25A23, SLC7A5, RPS2, MRPL37, UBE2S,
RPS2P5, EPHX1, PITPNA, FOXRED2, MPC1, MRPL28, PPP2R5D, TRAPPC1, PSMD3, NSMF, RUVBL2, SCAMP2, NOC2L, RHOB, SNRNP70, HMGA1, TRABD, CENPB, MRPL4, YBX3, COL18A1, NEFM, NME4, CHCHD2, TMSB10,
HSPA1B, LTAP1, FAM50A, FARSA, DDT, TMBIM6, RPL36, NOP53, BTBD2, NHERF1, EIF3I, ATP5MC2, PINK1, MKNK2, ANP32B, MAD2L2, MXRA7, MT-ND3, ID3, BAP1, UNC5B, CBX6, GRINA, SNX12, BOP1,
ATN1, COL6A1, CD276, POLD2, TBL3, SBF1, RPS20, OAZ1, USP11, MYH9, RTL8C, ZCCHC12, TECR, RPLP0, TRIM28, RPL35, SH3GL1, VIM, INTS1, CHMP4B, AP1B1, ADISSP, BCAP31, RAPGEF1, KXD1,
SLC1A5, ZYX, SNRPB, RPL18, PSMD8, CHPF, PGM1, LIMK1, AC004057, PLK1, CALM3, DNPH1, UBQLN4, CKB, SNX17, TMEM109, DCTN1, SF3B4, NDUFV1, UCHL1, SHMT1, NONO, PTMA, COX4I1, POLR2A,
PYCR1, MDH2, NT5DC2, FKBP8, MT-ND5, ABCF1, ZDHHC9, CSNK1G2, COMT, EEF1G, PFN1, SRM, SERF2, TTLL12, CDC37, PMPCA, HIC2, AGAP3, DDIT4, MRPS34, ELOB, PLD3, GRWD1, PEA15, RANGAP1,
PODXL2, HSPB1, DDAH1, TMEM120B, CDC25B, C19orf48P, GNA11, RPL21, NACC1, SLC38A10, TNFAIP1, CSNK1E, NECTIN2, TRAP1, FAU, ZNF768, TUBB2A, SLC25A10, SMS, CTSD, MTND4P12, TMEM129, AGPAT1, NUTF2, RPS19,
ATF4, LSM4, NME2, MT-CO3, EMC10, HINT1, NCLN, SCRIB, RPL41, PIK3R2, FOXM1, COTL1, MAGED1, RABL6, PES1, RPS15, MCRIP1, UBA52, KIF1C, IMPDH1, TUBB, ANKS6, MT-ND6, PABPC1, MED24,
ARHGDIA, CH507-9B2, CYC1, ASF1B, SLC35A4, RPLP1, MTCH1, LLGL1, SLC25A6, ABR, SESN2, DDRGK1, JPT1, RACK1, PTPRU, MT-ND2, UNC45A, TOMM40, CDC20, PKN1, MPI, MYO18A, CD63, SF3B2, ATAD3A,
RPL18A, ADRM1, CCDC124, CNN2, SCAF1, SLC33A2, PIGS, IPO4, RPL13, CLUH, MAZ, NAA10, ACTN1, MFSD12, IRAK1, NEFL, ATG9A, ALDOA, CDC42EP1, VDAC1, EIF5AL1, PCBD1, DCTPP1, NDUFB10, ENO1,
RPLP2, PTMS, EIF5A, RNF187, GTF2F1, GYS1, MYO1D, CD81, RPL13A, CD99, ZNF703, PAGR1, TIMM13, GSTP1, SMARCA4, P4HB, EEF2, NAV1, SLC25A5, AC138969, PRMT2IP, SZRD1, BCR, MT-CYB, RPS5,
POR, RPL19, BIRC5, MRPL38, RBM42, FSCN1, GTPBP6, EIF3G, PDAP1, SLC25A39, NIBAN2, PRDX2, PRDX5, EIF4G1, SYMPK, RPL37A, AURKAIP1, AATF, GATD1, KIF26A, RPL12, STAT3, FBRSL1, SLC4A2, MAP1S,
SIGMAR1, AGPAT3, SH3PXD2A, RRBP1, MIF, TUFM, DHCR24, PELP1, PHGDH, CAPNS1, RP11-2C24, PPDPF, ITPK1, OGDH, RPS3, LMAN2, TOMM34, THAP4, RPL7A, ITPR3, FGFRL1, PRMT1, MAPKAPK2, TMEM184B, GPX1,
PHB1, PRRC2A, COL4A2, SHISA5, PPP2R1A, DCXR, RPSA, RAVER1, GAPDH, NDUFA13, CDKN2A, VAT1, EIF4EBP1, SLC19A1, BANF1, RP11-641D5, DHCR7, HLA-A, UBE2M, RPS28, ARF5, PRKCSH, TSC22D3, AIF1L, ACTB,
APRT, SNRPA, CCND2, GIPC1, ARL2, VARS1, ILRUN, ABCA3, CSK, RPL23AP42, PXN, ALKBH5, COPE, BAG6, CUTA, FLOT2, TUBA1C, GRN, C9orf78, ASB13, PHB2, TBC1D16, RPS16, TCOF1, MT-ND4,
HLA-C, RPL26, DPYSL5, RPS11, MBD3, TAGLN2, GPI, WDR1, PGD, NHP2, POLR3H, MYBBP1A, VCL, CYB5R3, MLST8, PPIF, RPS14, DDX54, NDUFB8, RPL24, PSMC4, DGKZ

Down-regulated or lower (494):
STK26, TRRAP, NSD1, STAG2, LIN28B, MORF4L2, CAND1, SNRNP200, MIB1, RPL9, C5orf24, LARP1, PTPN11, CCNG1, KPNA2, GART, IREB2, GTF2I, PCNX1, ECT2, ELOVL5, HDLBP, SORT1, EIF3E, CCT8,
ILF3, ARL5B, RAD23B, SUPT16H, TOP2A, E2F3, PRDX6, CBX1, MGA, LUC7L3, TCP1, SETX, LARS1, HMGB1, HSP90AA1, GFPT1, RB1CC1, ARIH1, ABL2, TRIP12, HNRNPH1, SMG1, RABGGTB, ZMYM4, THRAP3,
TCERG1, SRPK1, BAZ1A, NAP1L1, UBC, UCHL5, RBMX, NSD3, SREK1, SPAG9, UBE2D3, DDX21, UBR4, DDX6, EIF1AX, TPR, HNRNPH3, ZNF146, CALM2, BIRC6, MCM4, RPS24, ARHGEF12, SLC38A1, HERC2P2,
CUL4B, BBX, RLIM, BRWD1, OGT, USP9X, GSPT1, RPL7, DYNC1H1, CDK12, U2SURP, CKAP2, SQLE, TAOK1, UBR5, EIF4G3, RPS3A, ABHD2, ZC3H11A, PAPOLA, TOMM20, SON, TPT1, HMGN2, ROBO1,
CD164, SRSF3, ASH1L, CYCS, NPM1, NCKAP1, GDI2, XPO5, CAMSAP2, PDIA3, IPO7, RNF138, OAT, TASOR, RAP1B, TNPO1, KIF11, NUP133, HP1BP3, CDC5L, PBRM1, MATR3, ATAD2, AKAP9, SELENOI,
KHDRBS1, PSME4, CCT4, RPL5, XRCC6, DYNC2H1, HECTD1, HLTF, SF3B1, HMGN1, ASCC3, CCT6A, SRSF1, MTHFD2, GHITM, VPS13A, HSPA4, PRDX1, KMT2C, HNRNPC, WDR26, BCLAF1, DNTTIP2, CHML, HSP90B1,
TMPO, IQGAP1, NASP, EIF4A1, USP1, CCNB1, NAA25, CCAR1, BLOC1S6, KPNB1, RPL22, TTC3, IRS4, AMD1, PRP4K, UBQLN1, TXNRD1, SRSF10, PCM1, EIF4B, NUP155, MYH10, SSRP1, HMGB2, SKP2,
EIF4G2, TASOR2, ZNF638, IGF2R, FMR1, CCDC14, AFDN, HBS1L, RAD50, RANBP1, INSIG1, RPL39, PAICS, H2AZ1, TOPBP1, RBM39, YWHAZ, MTRNR2L8, CSDE1, EIF5, MDN1, DDX5, LMAN1, CCNA2, SMARCA5,
HNRNPA1, KIF5B, KMT2D, EPRS1, PHF3, NOL11, ATP13A3, MAT2A, DNAJC10, NUDT21, DEPDC1, SUMO2, SMC1A, NOLC1, IGF2BP1, HUWE1, PRRC2C, NUP205, PTGES3, MOB1A, EIF3A, SRRM2, FANCI, CLTC, FEM1B,
NMD3, PHIP, SLIT2, NCAPD3, CHD4, CHD1, DCAF1, ANKRD17, RAD21, PRDX3, PARP1, MSH6, SRSF6, SET, ZFR, UBA2, MTPN, ZNF207, CCT5, CDC27, GOLIM4, NACA, TOP2B, ROCK1, BAZ2A,
PIKFYVE, WNK1, SMC5, APPL1, MYCBP2, CD46, PANK3, NIPBL, RAC1, ATP5F1A, QKI, SMC4, MED13, NKTR, FAM8A1, MARCKSL1, IPO5, NRAS, DSG2, PSMA4, DDX3X, DICER1, AHCTF1, OTUD4, TARS1,
RMND5A, ACTR2, SLC38A2, ATP2A2, MTDH, RANBP2, HAUS6, HNRNPK, PREPL, CANX, PSIP1, RIF1, PGK1, HNRNPA2B1, CASP8AP2, RPL23, WDR43, CBX3, QSER1, PNISR, NOTCH2, SACS, PPP4R2, CDC6, BTAF1,
ATIC, RBM5, PAIP1, ZNF664, CAPZB, FOXC1, RPL36A, BPTF, SERBP1, CSE1L, SCD, NUCKS1, SOD2, GOLGB1, CEP350, CNOT1, H3-3A, NUP50, MAD2L1, THOC2, LBR, HNRNPR, ZC3H13, RPAP2, CDC42BPA,
G3BP2, HNRNPDL, ZFYVE16, TFRC, G3BP1, MACF1, LRPPRC, SNX5, CCDC88A, UBR3, KMT2A, MYSM1, SRSF11, API5, ANLN, NUP98, SPEN, RBM12, XPO1, KIF1B, TPD52L2, KNTC1, IARS1, PDCD6IP, NF1,
DNAJA1, PPP1CC, POLR2B, RBBP4, DST, BAZ1B, PCNT, CCP110, BDP1, VCAN, DHX15, ARF1, FSTL1, ENAH, SYNCRIP, SETD2, FAR1, ASPM, WDR3, AMOT, MKI67, AC010970, CCT3, NAA50, CBX5,
DIS3, NCAPG2, CKAP5, RBM25, HSPH1, ATM, CENPF, CPD, ANAPC1, UBE2K, SLC16A1, NUP153, TPM3, CAPRIN1, BZW1, DHX9, GNL3, PNN, SLC25A36, HNRNPA3, BRCA1, SMC2, TXNDC5, IARS2, SMARCC1,
CENPE, USP34, SKIC3, MZT1, PCNA, MED1, DNAJC8, HEATR1, SLC6A15, PUM1, PRKAR1A, CHORDC1, PA2G4, ANP32E, SETD5, TARDBP, CEP170, LDHA, MTR, NUFIP2, XRCC5, DDX39B, LTN1, HSPD1, HSPA8,
RRM1, LRATD2, NAA15, RPRD1A, WASH5P, MTRNR2L12, USP24, XPOT, ATRX, PSMB2, CTNNB1, ZNF24, FAM199X, MCM6, SRSF7, LRBA, ATP1A1, HNRNPU, NCOR1, PTPN13, RPL15, DEK, RBM6, DDX17, LDHB,
ELP1, UBB, TRIM33, ITGB1, TFAM, HOOK1, ETF1, SRSF2, CDC7, ZRANB2, NEMP1, ST13, RBBP7, RABEP1, RPL4, TTF2, DSP, HDAC2, UTRN, PRKDC, YY1, PIK3C2A, SMCHD1, PDS5A, OPA1,
SMC3, RBM26, PKN2, TMEM123, CNBP, CREBZF, DDX18, CCT2, SRP9, PHF6, PTP4A1, NUP160, UTP20, PRPF40A, HDAC1, SUZ12, RPS25, TMED5, HSPA9
